Organism: Homo sapiens
Source: Enrichr library LINCS L1000 Chem Pert
Set type: genes differentially expressed after treatment with a drug or compound
Resource: https://clue.io/

Up-regulated or higher (161):
ANGEL2, COL1A1, ZNF83, HBS1L, GYPA, CS, F7, ALDOB, ATXN10, GP6, HSPH1, ARSD, GRK6, IGHM, ASS1, C9orf40, CNOT8, CAPRIN1, NFIB, DAPK1, MCOLN1, ATAD2, IFT81, GULP1, COL4A3,
ITPR1, ABRAXAS2, POGLUT2, GTF2H3, CCNA1, COCH, ITGA4, KRIT1, HNF4A, CRISP1, TCP11L1, XK, ZNF862, PTMA, APRT, CDO1, CCNA2, HMOX2, CA12, MPIG6B, CBX3, RELB, CYP1A2, KAT2B, ALAS1,
MAP2K2, ATP6V0A2, GNA15, KDM6A, ERBB3, CSNK1G2, P4HTM, ST3GAL6, NRG1, BIRC2, FAH, CLCA2, ASAP3, VCAM1, NR2F6, ARHGAP11A, ZNF91, ACOX3, ITGB3, CRH, BAX, ALDH7A1, DNMT3L, ATP6V1D, NR4A2,
GADD45A, KLHL26, ANKRA2, ZNF586, PLPBP, EMG1, FBN1, CHRDL1, PTGES, DHRS12, ZNF821, AURKA, PRKCQ, NPHP4, MLLT11, GOLGA1, DUSP1, PPP1R14B, CCKBR, DST, FBXO24, NOLC1, CALCRL, ZSCAN32, ITIH3,
C10orf95, HTR5A, MRM1, IFFO1, TLL2, RAB3GAP2, LHFPL6, RNH1, GALNT3, NRSN2, BEX4, NPY, SCRN1, H2AX, CREG1, CACNA1D, DNASE1L3, RETREG2, PNLIPRP2, AHCYL2, CLEC4A, JAG2, ATP6V0A1, PAGR1, BLTP1,
COL18A1, MTMR7, OR10J1, AKR1C2, TEDC2, HADHA, COPS7B, CYP51A1, NSG2, ARID1A, DICER1, EIF2D, ANXA11, CD80, DRD1, KCNAB1, PRAMEF11, KIR3DL1, FAM53C, FOSL2, MELK, LHCGR, BNIP3, NR0B2, BTF3P11,
DDX52, NBR1, NOTCH1, DLEC1, GNAI3, GHR, ABCA4, TBC1D9B, NCR3, BAP1, HSPA1L

Down-regulated or lower (137):
- AASDHPPT (aminoadipate-semialdehyde dehydrogenase-phosphopantetheinyl transferase)
- ACSBG1 (acyl-CoA synthetase bubblegum family member 1)
- ACSF2 (acyl-CoA synthetase family member 2)
- ACTN4 (actinin alpha 4)
- ADCY3 (adenylate cyclase 3)
- ADM (adrenomedullin)
- AHSA1 (activator of HSP90 ATPase activity 1)
- AHSG (alpha 2-HS glycoprotein)
- AIMP2 (aminoacyl tRNA synthetase complex interacting multifunctional protein 2)
- AK2 (adenylate kinase 2)
- AKT3 (AKT serine/threonine kinase 3)
- AKTIP (AKT interacting protein)
- ALDH6A1 (aldehyde dehydrogenase 6 family member A1)
- ALDOB (aldolase, fructose-bisphosphate B)
- ALX3 (ALX homeobox 3)
- AOX1 (aldehyde oxidase 1)
- APOB (apolipoprotein B)
- APOH (apolipoprotein H)
- ARAP2 (ArfGAP with RhoGAP domain, ankyrin repeat and PH domain 2)
- ARHGAP15 (Rho GTPase activating protein 15)
- ARHGAP25 (Rho GTPase activating protein 25)
- ARHGAP33 (Rho GTPase activating protein 33)
- ARHGEF7 (Rho guanine nucleotide exchange factor 7)
- ARID5B (AT-rich interaction domain 5B)
- ARIH2 (ariadne RBR E3 ubiquitin protein ligase 2)
- ASGR1 (asialoglycoprotein receptor 1)
- ASMT (acetylserotonin O-methyltransferase)
- ATP2A2 (ATPase sarcoplasmic/endoplasmic reticulum Ca2+ transporting 2)
- ATP2A3 (ATPase sarcoplasmic/endoplasmic reticulum Ca2+ transporting 3)
- ATP6V1C1 (ATPase H+ transporting V1 subunit C1)
- B3GALT1 (beta-1,3-galactosyltransferase 1)
- BAHCC1 (BAH domain and coiled-coil containing 1)
- BHLHE40 (basic helix-loop-helix family member e40)
- BIN1 (bridging integrator 1)
- BLK (BLK proto-oncogene, Src family tyrosine kinase)
- BMP1 (bone morphogenetic protein 1)
- BMP6 (bone morphogenetic protein 6)
- BMP8A (bone morphogenetic protein 8a)
- BNC2 (basonuclin zinc finger protein 2)
- BTG3 (BTG anti-proliferation factor 3)
- BUB1 (BUB1 mitotic checkpoint serine/threonine kinase)
- CACNA1I (calcium voltage-gated channel subunit alpha1 I)
- CALM1 (calmodulin 1)
- CALML5 (calmodulin like 5)
- CASKIN2 (CASK interacting protein 2)
- CBS (cystathionine beta-synthase)
- CD74 (CD74 molecule)
- CD81 (CD81 molecule)
- CDH10 (cadherin 10)
- CDHR1 (cadherin related family member 1)
- CDK5RAP3 (CDK5 regulatory subunit associated protein 3)
- CDKN1C (cyclin dependent kinase inhibitor 1C)
- CEP43 (centrosomal protein 43)
- CGGBP1 (CGG triplet repeat binding protein 1)
- CHD3 (chromodomain helicase DNA binding protein 3)
- CLEC7A (C-type lectin domain containing 7A)
- CLN3 (CLN3 lysosomal/endosomal transmembrane protein, battenin)
- CNOT7 (CCR4-NOT transcription complex subunit 7)
- COL6A1 (collagen type VI alpha 1 chain)
- CRHR2 (corticotropin releasing hormone receptor 2)
- CTRL (chymotrypsin like)
- CYLD (CYLD lysine 63 deubiquitinase)
- DAXX (death domain associated protein)
- DDX3X (DEAD-box helicase 3 X-linked)
- DMAC2L (distal membrane arm assembly component 2 like)
- DNAI2 (dynein axonemal intermediate chain 2)
- DSP (desmoplakin)
- EAPP (E2F associated phosphoprotein)
- EHD1 (EH domain containing 1)
- EHMT1 (euchromatic histone lysine methyltransferase 1)
- EIF1AX (eukaryotic translation initiation factor 1A X-linked)
- EIF5A (eukaryotic translation initiation factor 5A)
- ELF5 (E74 like ETS transcription factor 5)
- ELK4 (ETS transcription factor ELK4)
- EP300 (EP300 lysine acetyltransferase)
- ERAP1 (endoplasmic reticulum aminopeptidase 1)
- ERGIC3 (ERGIC and golgi 3)
- ERLIN1 (ER lipid raft associated 1)
- FAM149B1 (family with sequence similarity 149 member B1)
- FBN1 (fibrillin 1)
- FBXO11 (F-box protein 11)
- FDFT1 (farnesyl-diphosphate farnesyltransferase 1)
- FGA (fibrinogen alpha chain)
- FKBP4 (FKBP prolyl isomerase 4)
- FTSJ1 (FtsJ RNA 2'-O-methyltransferase 1)
- GABRR2 (gamma-aminobutyric acid type A receptor subunit rho2)
- GAPDH (glyceraldehyde-3-phosphate dehydrogenase)
- GAS2 (growth arrest specific 2)
- GATA1 (GATA binding protein 1)
- GCAT (glycine C-acetyltransferase)
- GNA11 (G protein subunit alpha 11)
- GNPDA1 (glucosamine-6-phosphate deaminase 1)
- GPAA1 (glycosylphosphatidylinositol anchor attachment 1)
- HAX1 (HCLS1 associated protein X-1)
- HBB (hemoglobin subunit beta)
- HLA-DMA (major histocompatibility complex, class II, DM alpha)
- ITFG2 (integrin alpha FG-GAP repeat containing 2)
- JMJD6 (jumonji domain containing 6, arginine demethylase and lysine hydroxylase)
- JPT2 (Jupiter microtubule associated homolog 2)
- KCND3 (potassium voltage-gated channel subfamily D member 3)
- KDELR2 (KDEL endoplasmic reticulum protein retention receptor 2)
- LINC01565 (long independently transcribed non-coding RNA 1565)
- LOC100170939
- LOC100506162
- LOC1720
- LOC389906
- LPGAT1 (lysophosphatidylglycerol acyltransferase 1)
- LYRM1 (LYR motif containing 1)
- METTL4 (methyltransferase 4, N6-adenosine)
- MYO1F (myosin IF)
- NMT1 (N-myristoyltransferase 1)
- NOC2L (NOC2 like nucleolar associated transcriptional repressor)
- NOSIP (nitric oxide synthase interacting protein)
- NRAS (NRAS proto-oncogene, GTPase)
- PAN2 (poly(A) specific ribonuclease subunit PAN2)
- PCM1 (pericentriolar material 1)
- PGRMC1 (progesterone receptor membrane component 1)
- PLEKHH3 (pleckstrin homology, MyTH4 and FERM domain containing H3)
- POLD4 (DNA polymerase delta 4, accessory subunit)
- PPP1R17 (protein phosphatase 1 regulatory subunit 17)
- PRKAR1B (protein kinase cAMP-dependent type I regulatory subunit beta)
- PRR15L (proline rich 15 like)
- PUS7L (pseudouridine synthase 7 like)
- RAC2 (Rac family small GTPase 2)
- RFX5 (regulatory factor X5)
- RPAP1 (RNA polymerase II associated protein 1)
- SGF29 (SAGA complex associated factor 29)
- SH3BP5 (SH3 domain binding protein 5)
- SNHG20 (small nucleolar RNA host gene 20)
- TMCO1 (transmembrane and coiled-coil domains 1)
- TMEM258 (transmembrane protein 258)
- TSKU (tsukushi, small leucine rich proteoglycan)
- TSPAN4 (tetraspanin 4)
- USP14 (ubiquitin specific peptidase 14)
- UTP25 (UTP25 small subunit processome component)
- XBP1 (X-box binding protein 1)
- ZNF148 (zinc finger protein 148)

Gene list: CPC008 A549 6H-trichostatin a-10.0
